Organism: Homo sapiens
Source: Enrichr library LINCS L1000 Chem Pert
Set type: genes differentially expressed after treatment with a drug or compound
Resource: https://clue.io/

Up-regulated or higher (99):
- H2BC4 (H2B clustered histone 4)
- CYP2E1 (cytochrome P450 family 2 subfamily E member 1)
- ABCC6 (ATP binding cassette subfamily C member 6)
- ARHGAP19 (Rho GTPase activating protein 19)
- TGM2 (transglutaminase 2)
- APOE (apolipoprotein E)
- HHLA1 (HHLA1 neighbor of OC90)
- COX7A2 (cytochrome c oxidase subunit 7A2)
- PKP3 (plakophilin 3)
- CCZ1 (CCZ1 vacuolar protein trafficking and biogenesis associated)
- PUF60 (poly(U) binding splicing factor 60)
- CAPN10 (calpain 10)
- ID3 (inhibitor of DNA binding 3)
- RNF167 (ring finger protein 167)
- HTR5A (5-hydroxytryptamine receptor 5A)
- FAM182B (family with sequence similarity 182 member B)
- HSPG2 (heparan sulfate proteoglycan 2)
- CBLL1 (Cbl proto-oncogene like 1)
- GNB1 (G protein subunit beta 1)
- OR10J1 (olfactory receptor family 10 subfamily J member 1)
- NPAS2 (neuronal PAS domain protein 2)
- CLEC11A (C-type lectin domain containing 11A)
- TBC1D31 (TBC1 domain family member 31)
- RAC2 (Rac family small GTPase 2)
- BICD2 (BICD cargo adaptor 2)
- CMAS (cytidine monophosphate N-acetylneuraminic acid synthetase)
- LST1 (leukocyte specific transcript 1)
- BAX (BCL2 associated X, apoptosis regulator)
- KCNJ16 (potassium inwardly rectifying channel subfamily J member 16)
- NRXN2 (neurexin 2)
- WFDC8 (WAP four-disulfide core domain 8)
- NRSN2 (neurensin 2)
- TAF6 (TATA-box binding protein associated factor 6)
- ID4 (inhibitor of DNA binding 4)
- ZWINT (ZW10 interacting kinetochore protein)
- DNAJC6 (DnaJ heat shock protein family (Hsp40) member C6)
- ARHGAP22 (Rho GTPase activating protein 22)
- SRCAP (Snf2 related CREBBP activator protein)
- FUBP1 (far upstream element binding protein 1)
- ATP2C1 (ATPase secretory pathway Ca2+ transporting 1)
- ZSCAN18 (zinc finger and SCAN domain containing 18)
- CDH17 (cadherin 17)
- ANAPC5 (anaphase promoting complex subunit 5)
- ABI2 (abl interactor 2)
- GPER1 (G protein-coupled estrogen receptor 1)
- ZSCAN2 (zinc finger and SCAN domain containing 2)
- ZXDC (ZXD family zinc finger C)
- DIMT1 (DIM1 rRNA methyltransferase and ribosome maturation factor)
- CLIP1 (CAP-Gly domain containing linker protein 1)
- TM9SF1 (transmembrane 9 superfamily member 1)
- NR3C1 (nuclear receptor subfamily 3 group C member 1)
- AICDA (activation induced cytidine deaminase)
- HDC (histidine decarboxylase)
- ATXN2L (ataxin 2 like)
- TANC2 (tetratricopeptide repeat, ankyrin repeat and coiled-coil containing 2)
- CALCRL (calcitonin receptor like receptor)
- PNLIPRP1 (pancreatic lipase related protein 1)
- SNX6 (sorting nexin 6)
- SEC23A (SEC23 homolog A, COPII component)
- ITGA2B (integrin subunit alpha 2b)
- ABR (ABR activator of RhoGEF and GTPase)
- CYP2A7 (cytochrome P450 family 2 subfamily A member 7)
- ERG28 (ergosterol biosynthesis 28 homolog)
- NPM1 (nucleophosmin 1)
- CCT8L2 (chaperonin containing TCP1 subunit 8 like 2)
- CCDC30 (coiled-coil domain containing 30)
- CDKL3 (cyclin dependent kinase like 3)
- TALDO1 (transaldolase 1)
- ZSWIM1 (zinc finger SWIM-type containing 1)
- DKFZP434A062 (uncharacterized LOC26102)
- ANK1 (ankyrin 1)
- FBXO24 (F-box protein 24)
- ANXA2P2 (annexin A2 pseudogene 2)
- XPNPEP2 (X-prolyl aminopeptidase 2)
- FLAD1 (flavin adenine dinucleotide synthetase 1)
- ADCK2 (aarF domain containing kinase 2)
- HFE (homeostatic iron regulator)
- AP2S1 (adaptor related protein complex 2 subunit sigma 1)
- DRD1 (dopamine receptor D1)
- PARD3 (par-3 family cell polarity regulator)
- INO80B (INO80 complex subunit B)
- DCAF11 (DDB1 and CUL4 associated factor 11)
- CCND2 (cyclin D2)
- PRAMEF11 (PRAME family member 11)
- GTPBP8 (GTP binding protein 8)
- ITCH (itchy E3 ubiquitin protein ligase)
- HESX1 (HESX homeobox 1)
- CIB2 (calcium and integrin binding family member 2)
- IGHM (immunoglobulin heavy constant mu)
- TBC1D1 (TBC1 domain family member 1)
- HUS1 (HUS1 checkpoint clamp component)
- ZWILCH (zwilch kinetochore protein)
- AGK (acylglycerol kinase)
- HUNK (hormonally up-regulated Neu-associated kinase)
- ATP6V0A1 (ATPase H+ transporting V0 subunit a1)
- NFIB (nuclear factor I B)
- GPRASP3 (G protein-coupled receptor associated sorting protein family member 3)
- IGF1R (insulin like growth factor 1 receptor)
- ITPR1 (inositol 1,4,5-trisphosphate receptor type 1)

Down-regulated or lower (55):
ABCF1, AIM2, APEH, APOC2, ARPP19, C3, CCHCR1, CDH22, CDK6, CHI3L1, CLDN18, CLDN7, COBLL1, COG7, CPSF6, DCTN5, DDT, DICER1, DPP6, DSCC1, EED, EIF3M, EPO, ESR1, EXOSC4,
FAM171A1, FGFR2, FHL2, FXYD7, GGTLC2, HLTF, HOXA10, ILK, KXD1, MAP3K4, MRPL19, NCK2, PAFAH1B3, PHKB, RFC2, RFX5, RTF2, RXYLT1, SH3BP5, SPEN, STMN1, TBXA2R, TIMM9, TNIP1, URI1,
ZNF451, ZSCAN12, ZSCAN16, ZYX, ZZEF1

Gene set: CPC006 PC3 6H-BRD-K53903639-80.0
